# N-acetyl-L-aspartic acid

Organism: Homo sapiens
Source: DSigDB
Evidence: expression signature from Connectivity Map microarrays

Down in HL60 cells (1):
- TAF15 (TATA-box binding protein associated factor 15)

Down in PC3 cells (100):
- AASS (aminoadipate-semialdehyde synthase)
- ABO (ABO, alpha 1-3-N-acetylgalactosaminyltransferase and alpha 1-3-galactosyltransferase)
- ADAMTS2 (ADAM metallopeptidase with thrombospondin type 1 motif 2)
- ADCY8 (adenylate cyclase 8)
- ADRA1D (adrenoceptor alpha 1D)
- AFDN (afadin, adherens junction formation factor)
- AKAP5 (A-kinase anchoring protein 5)
- ANGPT2 (angiopoietin 2)
- APOC2 (apolipoprotein C2)
- APOC4 (apolipoprotein C4)
- APOC4-APOC2 (APOC4-APOC2 readthrough (NMD candidate))
- ASAH1 (N-acylsphingosine amidohydrolase 1)
- AZGP1 (alpha-2-glycoprotein 1, zinc-binding)
- BRAP (BRCA1 associated protein)
- BTF3P11 (basic transcription factor 3 pseudogene 11)
- CCL5 (C-C motif chemokine ligand 5)
- CDH6 (cadherin 6)
- CHI3L1 (chitinase 3 like 1)
- DMP1 (dentin matrix acidic phosphoprotein 1)
- DNAJB12 (DnaJ heat shock protein family (Hsp40) member B12)
- DSPP (dentin sialophosphoprotein)
- EPHB1 (EPH receptor B1)
- FGFR2 (fibroblast growth factor receptor 2)
- FLT3LG (fms related receptor tyrosine kinase 3 ligand)
- GABBR2 (gamma-aminobutyric acid type B receptor subunit 2)
- GRM8 (glutamate metabotropic receptor 8)
- GUCA2A (guanylate cyclase activator 2A)
- GUSBP15 (GUSB pseudogene 15)
- GUSBP3 (GUSB pseudogene 3)
- GUSBP9 (GUSB pseudogene 9)
- H1-5 (H1.5 linker histone, cluster member)
- HLA-DPA1 (major histocompatibility complex, class II, DP alpha 1)
- HMGB1P17 (high mobility group box 1 pseudogene 17)
- IFT74 (intraflagellar transport 74)
- IL1RN (interleukin 1 receptor antagonist)
- KCND3 (potassium voltage-gated channel subfamily D member 3)
- KYNU (kynureninase)
- LILRB2 (leukocyte immunoglobulin like receptor B2)
- LILRB4 (leukocyte immunoglobulin like receptor B4)
- LIN7A (lin-7 cell polarity scaffold A)
- LOC202181
- LOC57399
- LOC727983
- LRTM1 (leucine rich repeat transmembrane protein 1)
- MAB21L2 (mab-21 like 2)
- MAGI2 (membrane associated guanylate kinase, WW and PDZ domain containing 2)
- MIR622 (microRNA 622)
- MNDA (myeloid cell nuclear differentiation antigen)
- MUC5B (mucin 5B, oligomeric mucus/gel-forming)
- NAG18
- NRG1 (neuregulin 1)
- NRP2 (neuropilin 2)
- OAS1 (2'-5'-oligoadenylate synthetase 1)
- PAX8 (paired box 8)
- PBOV1 (prostate and breast cancer overexpressed 1)
- PBRM1 (polybromo 1)
- PDE6C (phosphodiesterase 6C)
- PDX1 (pancreatic and duodenal homeobox 1)
- PKD2L2 (polycystin 2 like 2, transient receptor potential cation channel)
- POLH (DNA polymerase eta)
- POM121L10P (POM121 transmembrane nucleoporin like 10, pseudogene)
- POM121L1P (POM121 transmembrane nucleoporin like 1, pseudogene)
- POM121L4P (POM121 transmembrane nucleoporin like 4, pseudogene)
- POM121L8P (POM121 transmembrane nucleoporin like 8, pseudogene)
- POM121L9P (POM121 transmembrane nucleoporin like 9, pseudogene)
- PPP1R2C (PPP1R2 family member C)
- PRB1 (proline rich protein BstNI subfamily 1)
- PRB3 (proline rich protein BstNI subfamily 3)
- PRB4 (proline rich protein BstNI subfamily 4)
- PTGER3 (prostaglandin E receptor 3)
- RAB5C (RAB5C, member RAS oncogene family)
- RBPMS (RNA binding protein, mRNA processing factor)
- SEMA6A (semaphorin 6A)
- SFTPA2 (surfactant protein A2)
- SGCD (sarcoglycan delta)
- SIGLEC8 (sialic acid binding Ig like lectin 8)
- SIX3 (SIX homeobox 3)
- SLC11A1 (solute carrier family 11 member 1)
- SLC35E3 (solute carrier family 35 member E3)
- SMA4
- SMARCE1P2 (SMARCE1 pseudogene 2)
- SP100 (SP100 nuclear body protein)
- SPACA9 (sperm acrosome associated 9)
- SPAG8 (sperm associated antigen 8)
- SPANXB1 (SPANX family member B1)
- SPATA1 (spermatogenesis associated 1)
- SPRR1A (small proline rich protein 1A)
- SPTLC3 (serine palmitoyltransferase long chain base subunit 3)
- SSX1 (SSX family member 1)
- TACR1 (tachykinin receptor 1)
- TF (transferrin)
- TJP3 (tight junction protein 3)
- TNP2 (transition protein 2)
- XYLB (xylulokinase)
- ZBTB7A (zinc finger and BTB domain containing 7A)
- ZC3H7B (zinc finger CCCH-type containing 7B)
- ZNF407 (zinc finger protein 407)
- ZNF415 (zinc finger protein 415)
- ZNF440 (zinc finger protein 440)
- ZNF81 (zinc finger protein 81)

Up in PC3 cells (5):
- CHM (CHM Rab escort protein)
- DHX29 (DExH-box helicase 29)
- CYB561 (cytochrome b561)
- SCAMP1 (secretory carrier membrane protein 1)
- SMAD3 (SMAD family member 3)
